Organism: Homo sapiens
Source: Harmonizome dataset CMAP Signatures of Differentially Expressed Genes for Small Molecules
Set type: small molecule perturbation
Association: gene-small molecule associations by differential expression of gene following small molecule perturbation
Measurement: gene expression by microarray

Increased expression (99):
- SFSWAP (splicing factor SWAP)
- TAF1 (TATA-box binding protein associated factor 1)
- PDK3 (pyruvate dehydrogenase kinase 3)
- RTEL1 (regulator of telomere elongation helicase 1)
- IVD (isovaleryl-CoA dehydrogenase)
- SEMA4A (semaphorin 4A)
- MECP2 (methyl-CpG binding protein 2)
- USP2 (ubiquitin specific peptidase 2)
- KIR2DL3 (killer cell immunoglobulin like receptor, two Ig domains and long cytoplasmic tail 3)
- ENOSF1 (enolase superfamily member 1)
- CCPG1 (cell cycle progression 1)
- SLC11A1 (solute carrier family 11 member 1)
- IQCK (IQ motif containing K)
- LIAS (lipoic acid synthetase)
- ARPC4 (actin related protein 2/3 complex subunit 4)
- METRN (meteorin, glial cell differentiation regulator)
- AEN (apoptosis enhancing nuclease)
- CPE (carboxypeptidase E)
- PPM1H (protein phosphatase, Mg2+/Mn2+ dependent 1H)
- CD8A (CD8 subunit alpha)
- SEZ6L (seizure related 6 homolog like)
- METTL5 (methyltransferase 5, N6-adenosine)
- KCNN4 (potassium calcium-activated channel subfamily N member 4)
- WDR46 (WD repeat domain 46)
- MYO9B (myosin IXB)
- TRAF6 (TNF receptor associated factor 6)
- FOXO1 (forkhead box O1)
- RPUSD2 (RNA pseudouridine synthase domain containing 2)
- ASIC1 (acid sensing ion channel subunit 1)
- NPPA (natriuretic peptide A)
- ATG13 (autophagy related 13)
- PCSK7 (proprotein convertase subtilisin/kexin type 7)
- AK1 (adenylate kinase 1)
- ATXN7L3B (ataxin 7 like 3B)
- SERPINH1 (serpin family H member 1)
- RNF41 (ring finger protein 41)
- SRC (SRC proto-oncogene, non-receptor tyrosine kinase)
- SLC4A7 (solute carrier family 4 member 7)
- PIM2 (Pim-2 proto-oncogene, serine/threonine kinase)
- KIF25-AS1 (KIF25 antisense RNA 1)
- USF2 (upstream transcription factor 2, c-fos interacting)
- EGLN2 (egl-9 family hypoxia inducible factor 2)
- RARA (retinoic acid receptor alpha)
- ACAN (aggrecan)
- POLM (DNA polymerase mu)
- APOC1 (apolipoprotein C1)
- KRIT1 (KRIT1 ankyrin repeat containing)
- GIMAP5 (GTPase, IMAP family member 5)
- PNISR (PNN interacting serine and arginine rich protein)
- SMG7 (SMG7 nonsense mediated mRNA decay factor)
- MAN1C1 (mannosidase alpha class 1C member 1)
- PTDSS2 (phosphatidylserine synthase 2)
- HFE (homeostatic iron regulator)
- FER (FER tyrosine kinase)
- BSCL2 (BSCL2 lipid droplet biogenesis associated, seipin)
- CPT2 (carnitine palmitoyltransferase 2)
- FGFR1 (fibroblast growth factor receptor 1)
- VPS13D (vacuolar protein sorting 13 homolog D)
- SAMHD1 (SAM and HD domain containing deoxynucleoside triphosphate triphosphohydrolase 1)
- RNFT1 (ring finger protein, transmembrane 1)
- TOLLIP (toll interacting protein)
- UBE3A (ubiquitin protein ligase E3A)
- CYTH1 (cytohesin 1)
- CYTH4 (cytohesin 4)
- ZNF710 (zinc finger protein 710)
- KRT38 (keratin 38)
- FZD8 (frizzled class receptor 8)
- ARVCF (ARVCF delta catenin family member)
- CSN2 (casein beta)
- L2HGDH (L-2-hydroxyglutarate dehydrogenase)
- GABRB2 (gamma-aminobutyric acid type A receptor subunit beta2)
- ZNF518A (zinc finger protein 518A)
- AAK1 (AP2 associated kinase 1)
- NXT2 (nuclear transport factor 2 like export factor 2)
- OLFM1 (olfactomedin 1)
- FAAP100 (FA core complex associated protein 100)
- IGKV1D-13 (immunoglobulin kappa variable 1D-13)
- GNL3L (G protein nucleolar 3 like)
- P2RX6 (purinergic receptor P2X 6)
- VAC14 (VAC14 component of PIKFYVE complex)
- SULT1A2 (sulfotransferase family 1A member 2)
- RECQL5 (RecQ like helicase 5)
- GDF11 (growth differentiation factor 11)
- MXD4 (MAX dimerization protein 4)
- EGFL7 (EGF like domain multiple 7)
- PHF8 (PHD finger protein 8)
- WASL (WASP like actin nucleation promoting factor)
- HEG1 (heart development protein with EGF like domains 1)
- ING4 (inhibitor of growth family member 4)
- LDAH (lipid droplet associated hydrolase)
- SMG5 (SMG5 nonsense mediated mRNA decay factor)
- SLC67A1 (solute carrier family 67 member 1)
- MINDY3 (MINDY lysine 48 deubiquitinase 3)
- SLC5A5 (solute carrier family 5 member 5)
- AMT (aminomethyltransferase)
- CIDEC (cell death inducing DFFA like effector c)
- LHX2 (LIM homeobox 2)
- MICALL1 (MICAL like 1)
- MACO1 (macoilin 1)

Decreased expression (100):
- GTF2F2 (general transcription factor IIF subunit 2)
- RHBDF2 (rhomboid 5 homolog 2)
- FEM1C (fem-1 homolog C)
- SNTA1 (syntrophin alpha 1)
- KRT75 (keratin 75)
- LRCH3 (leucine rich repeats and calponin homology domain containing 3)
- SLC19A2 (solute carrier family 19 member 2)
- SHROOM2 (shroom family member 2)
- ERCC3 (ERCC excision repair 3, TFIIH core complex helicase subunit)
- ZNF189 (zinc finger protein 189)
- SALL2 (spalt like transcription factor 2)
- ERCC2 (ERCC excision repair 2, TFIIH core complex helicase subunit)
- OAS3 (2'-5'-oligoadenylate synthetase 3)
- FOXJ2 (forkhead box J2)
- DDIT4 (DNA damage inducible transcript 4)
- BARD1 (BRCA1 associated RING domain 1)
- SLC8B1 (solute carrier family 8 member B1)
- CTAGE9 (CTAGE family member 9)
- PARG (poly(ADP-ribose) glycohydrolase)
- EVL (Enah/Vasp-like)
- KLHL26 (kelch like family member 26)
- LMTK1 (lemur tail kinase 1)
- RNF220 (ring finger protein 220)
- SLC50A1 (solute carrier family 50 member 1)
- ITGA2 (integrin subunit alpha 2)
- BMS1 (BMS1 ribosome biogenesis factor)
- MANSC1 (MANSC domain containing 1)
- FAM174C (family with sequence similarity 174 member C)
- KAT2B (lysine acetyltransferase 2B)
- CAMTA2 (calmodulin binding transcription activator 2)
- WDCP (WD repeat and coiled coil containing)
- PROS1 (protein S)
- DNAJC13 (DnaJ heat shock protein family (Hsp40) member C13)
- DMTN (dematin actin binding protein)
- DSN1 (DSN1 component of MIS12 kinetochore complex)
- OGFRL1 (opioid growth factor receptor like 1)
- C1orf35 (chromosome 1 open reading frame 35)
- CHEK2 (checkpoint kinase 2)
- SH2B3 (SH2B adaptor protein 3)
- CSGALNACT2 (chondroitin sulfate N-acetylgalactosaminyltransferase 2)
- DFFB (DNA fragmentation factor subunit beta)
- ASAP1-IT1 (ASAP1 intronic transcript 1)
- HLA-DMB (major histocompatibility complex, class II, DM beta)
- SEZ6L2 (seizure related 6 homolog like 2)
- HINFP (histone H4 transcription factor)
- ZNF175 (zinc finger protein 175)
- SETD3 (SET domain containing 3, actin N3(tau)-histidine methyltransferase)
- BAK1 (BCL2 antagonist/killer 1)
- TULP4 (TUB like protein 4)
- MAGEF1 (MAGE family member F1)
- KIF20B (kinesin family member 20B)
- KLHL2 (kelch like family member 2)
- MPHOSPH8 (M-phase phosphoprotein 8)
- SLC30A1 (solute carrier family 30 member 1)
- HOXB13 (homeobox B13)
- TAOK1 (TAO kinase 1)
- PPP1R13B (protein phosphatase 1 regulatory subunit 13B)
- FBXL2 (F-box and leucine rich repeat protein 2)
- MFSD12 (major facilitator superfamily domain containing 12)
- STRN4 (striatin 4)
- KIFC1 (kinesin family member C1)
- MTG1 (mitochondrial ribosome associated GTPase 1)
- ZNHIT2 (zinc finger HIT-type containing 2)
- LYPD1 (LY6/PLAUR domain containing 1)
- CAMK1 (calcium/calmodulin dependent protein kinase I)
- ACVR2B (activin A receptor type 2B)
- ROGDI (rogdi atypical leucine zipper)
- INTS11 (integrator complex subunit 11)
- PIM1 (Pim-1 proto-oncogene, serine/threonine kinase)
- KRT86 (keratin 86)
- ZIM2 (zinc finger imprinted 2)
- CHRNB2 (cholinergic receptor nicotinic beta 2 subunit)
- CLPB (ClpB family mitochondrial disaggregase)
- CS (citrate synthase)
- RNF167 (ring finger protein 167)
- PADI1 (peptidyl arginine deiminase 1)
- GPR27 (G protein-coupled receptor 27)
- TICAM1 (TIR domain containing adaptor molecule 1)
- RPL23AP32 (ribosomal protein L23a pseudogene 32)
- ZNF239 (zinc finger protein 239)
- INTS12 (integrator complex subunit 12)
- OSTM1 (osteoclastogenesis associated transmembrane protein 1)
- PIGA (phosphatidylinositol glycan anchor biosynthesis class A)
- MGA (MAX dimerization protein MGA)
- ARHGEF5 (Rho guanine nucleotide exchange factor 5)
- PSAT1 (phosphoserine aminotransferase 1)
- EVPL (envoplakin)
- RBM38 (RNA binding motif protein 38)
- TMEM184B (transmembrane protein 184B)
- LRRC37A2 (leucine rich repeat containing 37 member A2)
- TUBA3C (tubulin alpha 3c)
- SLC39A7 (solute carrier family 39 member 7)
- NAP1L2 (nucleosome assembly protein 1 like 2)
- UEVLD (UEV and lactate/malate dehyrogenase domains)
- IFIT3 (interferon induced protein with tetratricopeptide repeats 3)
- PARP6 (poly(ADP-ribose) polymerase family member 6)
- INO80D (INO80 complex subunit D)
- IMP3 (IMP U3 small nucleolar ribonucleoprotein 3)
- CYB5R4 (cytochrome b5 reductase 4)
- LMBR1L (limb development membrane protein 1 like)

Gene list: sulfaguanidine-1913
